Gene set: HC 067047
Species: Homo sapiens
Database: Enrichr library Proteomics Drug Atlas 2023
Set type: proteins whose abundance changes after treatment with a compound
Resource: https://www.nature.com/articles/s41587-022-01539-0

Up-regulated or higher (145):
- MAPKAPK5 (MAPK activated protein kinase 5)
- SEMA4D (semaphorin 4D)
- C1GALT1C1 (C1GALT1 specific chaperone 1)
- CCN3 (cellular communication network factor 3)
- DUSP14 (dual specificity phosphatase 14)
- TSPAN15 (tetraspanin 15)
- STMN2 (stathmin 2)
- CDKN1B (cyclin dependent kinase inhibitor 1B)
- PKNOX1 (PBX/knotted 1 homeobox 1)
- GLG1 (golgi glycoprotein 1)
- ANKRD10 (ankyrin repeat domain 10)
- MTSS1 (MTSS I-BAR domain containing 1)
- RASSF3 (Ras association domain family member 3)
- ABHD2 (abhydrolase domain containing 2, acylglycerol lipase)
- PLIN2 (perilipin 2)
- SLC38A2 (solute carrier family 38 member 2)
- TRERF1 (transcriptional regulating factor 1)
- ARL6IP6 (ARF like GTPase 6 interacting protein 6)
- ITFG2 (integrin alpha FG-GAP repeat containing 2)
- TECPR2 (tectonin beta-propeller repeat containing 2)
- RETREG1 (reticulophagy regulator 1)
- ARHGEF3 (Rho guanine nucleotide exchange factor 3)
- OGG1 (8-oxoguanine DNA glycosylase)
- PDRG1 (p53 and DNA damage regulated 1)
- BCL3 (BCL3 transcription coactivator)
- TTLL4 (tubulin tyrosine ligase like 4)
- IL6ST (interleukin 6 cytokine family signal transducer)
- ABCA7 (ATP binding cassette subfamily A member 7)
- HSD11B2 (hydroxysteroid 11-beta dehydrogenase 2)
- MFF (mitochondrial fission factor)
- LIPH (lipase H)
- FADD (Fas associated via death domain)
- PMF1 (polyamine modulated factor 1)
- SETD5 (SET domain containing 5)
- FOXC1 (forkhead box C1)
- GALNT10 (polypeptide N-acetylgalactosaminyltransferase 10)
- CDK2AP1 (cyclin dependent kinase 2 associated protein 1)
- FADS3 (fatty acid desaturase 3)
- GPRC5B (G protein-coupled receptor class C group 5 member B)
- CALU (calumenin)
- TNKS2 (tankyrase 2)
- TULP3 (TUB like protein 3)
- SLC1A3 (solute carrier family 1 member 3)
- CLU (clusterin)
- KCNAB2 (potassium voltage-gated channel subfamily A regulatory beta subunit 2)
- PTPRK (protein tyrosine phosphatase receptor type K)
- UHMK1 (U2AF homology motif kinase 1)
- GLCE (glucuronic acid epimerase)
- LENG9 (leukocyte receptor cluster member 9)
- NDUFA2 (NADH:ubiquinone oxidoreductase subunit A2)
- DST (dystonin)
- MMP14 (matrix metallopeptidase 14)
- BMPR1A (bone morphogenetic protein receptor type 1A)
- MISP3 (MISP family member 3)
- PLXNA3 (plexin A3)
- GLS (glutaminase)
- FAM20C (FAM20C golgi associated secretory pathway kinase)
- ATG2A (autophagy related 2A)
- KLHL22 (kelch like family member 22)
- PRELID3B (PRELI domain containing 3B)
- SEMA3C (semaphorin 3C)
- SRF (serum response factor)
- FRMD6 (FERM domain containing 6)
- TINAGL1 (tubulointerstitial nephritis antigen like 1)
- NOTCH3 (notch receptor 3)
- RAB11FIP4 (RAB11 family interacting protein 4)
- KIF1B (kinesin family member 1B)
- GNAQ (G protein subunit alpha q)
- PLA2G6 (phospholipase A2 group VI)
- TREX1 (three prime repair exonuclease 1)
- CYP24A1 (cytochrome P450 family 24 subfamily A member 1)
- ABHD5 (abhydrolase domain containing 5, lysophosphatidic acid acyltransferase)
- TRAF3IP2 (TRAF3 interacting protein 2)
- EEPD1 (endonuclease/exonuclease/phosphatase family domain containing 1)
- NMU (neuromedin U)
- SEMA3A (semaphorin 3A)
- STARD5 (StAR related lipid transfer domain containing 5)
- EXTL2 (exostosin like glycosyltransferase 2)
- YAF2 (YY1 associated factor 2)
- GPRC5C (G protein-coupled receptor class C group 5 member C)
- ZNF341 (zinc finger protein 341)
- FAM171A2 (family with sequence similarity 171 member A2)
- CCDC28A (coiled-coil domain containing 28A)
- ADCY7 (adenylate cyclase 7)
- BBS2 (Bardet-Biedl syndrome 2)
- SDCBP (syndecan binding protein)
- TMEM9 (transmembrane protein 9)
- LINGO1 (leucine rich repeat and Ig domain containing 1)
- SMARCC2 (SWI/SNF related BAF chromatin remodeling complex subunit C2)
- PNPLA2 (patatin like domain 2, triacylglycerol lipase)
- AASS (aminoadipate-semialdehyde synthase)
- FKBP14 (FKBP prolyl isomerase 14)
- HERC6 (HECT and RLD domain containing E3 ubiquitin protein ligase family member 6)
- SLC25A28 (solute carrier family 25 member 28)
- MT1X (metallothionein 1X)
- ZNF414 (zinc finger protein 414)
- DNMT3A (DNA methyltransferase 3 alpha)
- B4GAT1 (beta-1,4-glucuronyltransferase 1)
- MT2A (metallothionein 2A)
- EHF (ETS homologous factor)
- CERS4 (ceramide synthase 4)
- DHRS1 (dehydrogenase/reductase 1)
- DPY19L2 (dpy-19 like 2)
- ADGRG1 (adhesion G protein-coupled receptor G1)
- GATD1 (glutamine amidotransferase class 1 domain containing 1)
- MYL3 (myosin light chain 3)
- KLHL25 (kelch like family member 25)
- TFAP2E (transcription factor AP-2 epsilon)
- UBAP1 (ubiquitin associated protein 1)
- TNS2 (tensin 2)
- MNX1 (motor neuron and pancreas homeobox 1)
- BAIAP2 (BAR/IMD domain containing adaptor protein 2)
- MDP1 (magnesium dependent phosphatase 1)
- PTGES (prostaglandin E synthase)
- ZNF451 (zinc finger protein 451)
- TOP1MT (DNA topoisomerase I mitochondrial)
- AHI1 (Abelson helper integration site 1)
- CCDC102A (coiled-coil domain containing 102A)
- PLD3 (phospholipase D family member 3)
- SLC5A3 (solute carrier family 5 member 3)
- SECISBP2L (SECIS binding protein 2 like)
- ZNF776 (zinc finger protein 776)
- MAD2L1BP (MAD2L1 binding protein)
- NFAT5 (nuclear factor of activated T cells 5)
- CYP1A1 (cytochrome P450 family 1 subfamily A member 1)
- VASN (vasorin)
- DEPDC1B (DEP domain containing 1B)
- DENND5A (DENN domain containing 5A)
- SFXN5 (sideroflexin 5)
- AZGP1 (alpha-2-glycoprotein 1, zinc-binding)
- MRPL32 (mitochondrial ribosomal protein L32)
- DDR1 (discoidin domain receptor tyrosine kinase 1)
- TGFBR1 (transforming growth factor beta receptor 1)
- IER5L (immediate early response 5 like)
- SEPTIN5 (septin 5)
- SIRAL1 (SIR2 antiphage like 1)
- TMEM177 (transmembrane protein 177)
- VWA5B2 (von Willebrand factor A domain containing 5B2)
- MYH3 (myosin heavy chain 3)
- FTL (ferritin light chain)
- TMOD1 (tropomodulin 1)
- RHOBTB3 (Rho related BTB domain containing 3)
- FAM133A (family with sequence similarity 133 member A)
- GLCCI1 (glucocorticoid induced 1)
- CROCC2 (ciliary rootlet coiled-coil, rootletin family member 2)

Down-regulated or lower (145):
ABCC10 ADCK1 AKAP6 ALKBH7 ALMS1 ALPK3 ARHGEF40 ATP6V0C ATXN7L1 AXL B3GALNT2 BET1L BRD3 BTBD3 CALB2 CARD10 CCDC85B CDC42EP2 CHAC1 CHMP2A COA6 COMMD6 COPRS COQ10B COQ9
COX18 CYB5D2 DDTL DEAF1 DEDD DEDD2 DNLZ DOHH DUSP9 DZIP3 ECHDC3 F10 FAM241A FN1 GALNT14 GALNT5 GHITM GON7 GPCPD1 GPRASP2 GRK5 GTPBP2 GUCD1 GUK1 HACD2
HMGCS1 HMGXB4 HOXB9 HRH1 IFT22 JUN JUNB KMT2B KSR2 LARP6 LRRC8B MCL1 MCOLN3 MED28 MERTK METTL26 MID1IP1 MIF4GD MIMS2 MLPH MROH6 MYBL1 MYOM3 NAGLU NCBP2AS2
NECAB3 NLRP1 NPHP4 NRBP2 NT5E NUDT6 ODC1 PABPC1 PEX26 PLAUR PLD6 POP5 PPCDC PPTC7 PRDM4 PRKX PTRHD1 RAD51B RADX REX1BD RFNG RFTN1 RIPK4 RNF220 RPS6KC1
SCRN3 SDC4 SEC14L1 SENP8 SESN1 SESN2 SGSH SHC4 SIGIRR SIL1 SIPA1L2 SIVA1 SLC25A16 SLC25A33 SLC39A4 SLC41A2 SLC4A7 SRI SSNA1 STEAP1 SYN2 TBC1D14 TCEA2 TCP11L1 TMEM14C
TMEM161B TMEM184A TMEM184B TMEM259 TMX2 TOMM40L TOR3A TSC22D2 TSPAN31 UBL7 UNC13A UPP1 VCPKMT VDR WARS2 XTBD1 ZDHHC8 ZNF3 ZNRF1 ZRANB3
